# AA-20-DK54_10uM

Organism: Homo sapiens
Source: Harmonizome dataset NIBR DRUG-seq U2OS MoA Box Gene Expression Profiles
Set type: drug perturbation
Association: gene-drug perturbation associations by differential expression of gene following drug perturbation
Measurement: gene expression by RNA-seq

Dose=10uM, Verapamil, Dopamine D2 Antagonists;Calcium Channel Blockers;L-Type Calcium Channel Blockers targeting CACNA1C, CACNA1S (Novartis, 2520)

Increased expression (12):
RPLP2 RPS9 ATOX1 LGALS3BP THOC6 COX7C FAU PSMB3 MOB1A S100A6 UBC MANBAL

Link: https://pubchem.ncbi.nlm.nih.gov/compound/2520
